Organism: Homo sapiens
Source: Enrichr library L1000 Kinase and GPCR Perturbations
Set type: genes differentially expressed after knockdown, knockout, mutation or overexpression of the named gene
Resource: https://clue.io/

Up-regulated or higher (300):
ZFAND3, PLA2G10, ZNF862, PHAF1, GRPR, GARNL3, SOCS6, TRIM17, LDB3, LOC100287483, PDE12, GOLGB1, NOP14-AS1, FRAT1, XPNPEP3, LCOR, TP53I11, MEGF8, EPS15L1, CLEC4A, FN3K, MYO15B, PCDHB17P, KCNK13, TCF20,
TRABD, APOL3, RBMS2, IFT27, TLL2, RGS7, ORC2, CAB39L, SERPINC1, NOX3, SYCE1L, OSBPL2, CLIP3, BCKDHA, SLIT1, PLAAT2, ONECUT1, ZNF3, ITPR2, OTULINL, PREX2, SRD5A2, MASP2, AARSD1, CTAGE1,
H3C11, GAGE1, AQP4, WNT2B, PHEX, UBE2K, RAP2B, RBFA, SERTAD3, KDM4C, TBL1Y, IL5, RABEPK, PNMA2, MTHFSD, RHBG, ACSM1, FKBP4, WNT16, DCC, SLC35A3, JHY, IL21, ZNF696, URB1,
ABCB11, CEP290, FAM76A, TMEM177, C3orf52, SEC24B, DPH5, TAF6L, GUCY1B2, PRND, EHD4, LY6G5C, AGPAT4, VDAC3, MVK, AFDN, ELOVL4, AKAP13, GPD1, PISD, WDR45B, PPP4R4, FMO5, PKD2L2, SOX4,
ASMT, B3GALT4, MLNR, LOC100507164, EGR4, MRTFB, H1-10, CDKAL1, STAM, LRFN3, SPATA1, TNNI3K, HSF2BP, SSTR3, JPH2, TMOD2, CSPG5, HES1, ZBTB1, RBPJL, VENTXP1, NT5C2, GPR162, ZMAT5, RIN3,
HTRA2, MMP12, HPX, BOP1, IMPG1, CYP2A7, IFNA16, EPHB2, CEP164, SLC6A2, IFNA2, MED31, CHAT, ADCYAP1R1, PRO2012, FBP1, RASAL2, PTPN11, ASAP3, HTR1E, MUC5B, ZKSCAN1, PDGFB, SDC1, LINC00837,
H2BC10, EFNB1, OR7E24, RAB33A, ZNF473, BTRC, TRMT44, ELAC2, PPARA, FBXL18, LRRC1, TGIF2, UST, OR7C1, SLC25A31, LILRB3, SLC12A1, HOXB5, TYROBP, KCNMB1, SLC7A4, PCID2, SASH1, IFNA10, HRH4,
CLDN11, EFCAB6, ZSWIM8, TBX1, CANT1, ZNF780B, NOL10, NRDE2, DHX34, POLL, IDUA, ELOVL5, DDX49, SEC14L2, PPP2R1A, PITX2, NFASC, ARHGAP24, OR7E87P, TRIM15, RALGAPB, WNT8B, PACS1, PHF14, KRT37,
DOK2, MGC4859, FAM13C, FZD8, SCNN1A, NPVF, SPAG8, KRT12, MKRN3, LAMA4, YY1AP1, PGS1, SLC25A30, KCNA4, PLEKHO1, DDX43, PON1, ZNF214, OR7E47P, GNL3LP1, DELEC1, ZNF764, MDM2, BAIAP2L2, AFAP1,
SPICE1, ARHGAP22, ANP32A-IT1, ATF7, IFNA6, NCSTN, TMEM131, GCNT4, IFT140, PLCE1, ZNF23, GRIK3, GLA, ZMYM6, ATPAF2, FSHR, FAM193A, SEMA4G, FGF22, OCM2, PAPOLB, CD300C, C9ORF38, ATP2C2, NSUN5P1,
GYPE, TIGD6, DDC, ZNF133, CHRNA10, FAM182B, ZBTB18, LOC100505960, TSKU, ZNF280B, HLA-DRB4, ANKMY1, FAM224A, TMEM156, GBA1LP, SORCS3, VPS11, VAMP5, MYC, LOC100127886, BRF1, AP1G1, GNA12, ALG8, SLC15A1,
ATXN3L, C8ORF60, IL12B, KLHL1, PYCR3, CEP152, SLC35E2B, GPR75, DCHS1, OSMR, HAX1, VEZT, STEAP1, TTPA, TSEN2, SUGP1, TAS2R7, CD180, FAM163A, REPS1, THAP9, BRIX1, KATNIP, SOX1, BRD7P3

Down-regulated or lower (300):
ABHD6, ACR, ACYP1, ADGRD2, ADH7, ADIPOR2, ADPRH, ADSS2, AHDC1, AKR7A3, ALS2CL, ANP32B, ANP32E, ARMC8, ARPIN, ASIC3, ASPM, ATF6B, ATP4B, ATP5F1D, ATP8A2, B3GNT4, B4GALT5, BAMBI, BCORL1,
BUB1, C1orf35, C5AR2, CALU, CATSPERZ, CCN3, CCNL2, CCR5, CCT5, CDC25A, CDC27, CDC7, CDR2L, CELA3B, CEP131, CERS2, CFAP70, CHD4, CHRNA2, CHRNA6, CKLF, CLASP1, CLDN6, CLEC2B, CLUHP3,
CNIH4, CNOT1, COIL, COX6A2, CRADD, CREBL2, CSNK1A1, CST8, CTF1, CTRL, CYB5R3, DAAM2, DDX3X, DEPDC5, DIAPH1, DLX4, DNAJC16, DNM2, DNTTIP2, DONSON, DPF2, DUSP26, DXO, EDRF1, EFCC1,
EMILIN1, EPB41L4B, ESPL1, EVPL, FABP4, FAM114A2, FAM3A, FBXO9, FBXW2, FGF16, FHOD1, FNDC8, FRS3, FUT3, FUT8, GABARAPL3, GCGR, GDF10, GIPR, GJB3, GLE1, GNPAT, GOSR2, GPR52, GPS2,
GPSM2, GRIP2, GSK3A, GSTT4, GTF3C1, H2AC14, H3-4, HAUS3, HDAC4, HERC2P3, HFE, HIPK3, HOXD9, HTR1D, IGHA1, IL1RAPL2, INCENP, INSL3, IP6K1, ITGAL, JCHAIN, KCNAB2, KCNK7, KCTD2, KDM4A,
KIF5C, KIR2DL2, KIR2DS2, KLF5, KRT35, KRTAP5-9, LARGE1, LDLR, LINC01963, LMO1, LOC100131510, LOC100134713, LRRC14, LSM2, LUC7L2, LUC7L3, LYPLA1, LYPLA2P1, MAIP1, MAP1A, MAP3K6, MAPRE3, MAT2A, MELTF, MFAP3,
MFSD12, MGAT5, MKS1, MLH3, MLYCD, MMP24, MNAT1, MOB4, MOSPD3, MPL, MPO, MRM1, MRPL35, MSH2, MUL1, MYO9A, MYOZ3, N4BP2L2-IT2, NAA11, NAA80, NDE1, NDN, NDRG3, NDUFB6, NECTIN1,
NOL11, NPC1L1, NPY6RP, NTHL1, NUBP2, NUDT2, OPTN, OR1A1, OSBPL10, PAK6, PATJ, PCYT1B, PDE6G, PFKFB4, PGK2, PHF7, PHLDB1, PHTF1, PIERCE1, PIGC, PIKFYVE, PIN4, PKP3, PLA2G6, PLEKHA5,
PLSCR2, PMS1, POU3F1, PPDPF, PPIB, PPP4R2, PRAMEF11, PRDM2, PRKACG, PRKAR2A, PROZ, PRPS1L1, PRRC1, PSMB1, PSMD11, PXDN, RAN, RECQL, RECQL4, RFPL3, RFX7, RMI1, RNF126P1, ROS1, RPL13P5,
RPS15A, RPS3A, RRM2, RUFY2, RWDD3, SCP2, SCTR, SDHC, SEMA6C, SETD2, SETD4, SFMBT1, SH3TC2, SIGLEC8, SLC19A3, SLC22A14, SLC33A1, SLC38A12, SLC5A5, SMPD1, SNAP25, SNCG, SNTB2, SNX10, SPAST,
SPDL1, SPHK2, SRSF10, SUOX, SUZ12, SYCP2, TAF12, TATDN2, TBC1D19, TBCCD1, TERF2IP, TESPA1, TGFBR3, TMEM209, TMEM39A, TMPO, TNFAIP6, TNK1, TNNT3, TOPORS, TRIM68, TRIM9, TRMT13, TSC2, TTI2,
TUT4, U2SURP, UBE2B, UBQLN3, UCP3, UGT8, UMPS, URI1, USP21, USP5, WDR45, WWC3, XPO7, YBX3, YIPF1, ZBTB7B, ZCWPW1, ZFTA, ZKSCAN3, ZMYND8, ZNF142, ZNF207, ZNF384, ZNF654, ZPBP

Gene set: PTK7 knockdown 96h A375
